Organism: Homo sapiens
Source: Enrichr library LINCS L1000 Chem Pert
Set type: genes differentially expressed after treatment with a drug or compound
Resource: https://clue.io/

Up-regulated or higher (160):
IL7R, PROS1, FRZB, ANGPTL2, COXFA4L2, BCHE, PRKAR2B, TYROBP, CCN2, SELENOP, ASAH1, FOLH1, TRAC, PCOLCE2, PLXDC1, NR2F1, PDGFRL, FRY, CD8A, ASPN, CCL5, CD74, CCL18, ZNF91, IFITM1,
NTS, IFI30, HLA-C, SLPI, ECM2, EGR2, CD2, MAFB, CILP, CCN3, COL6A3, RABAC1, MPP1, LPL, CLU, COLEC12, APLP2, SLIT2, EGFL6, APOC2, GPNMB, CD3D, CPM, ATF3, ADH1B,
CCL20, TRBC1, NR4A1, GAP43, JUN, IFITM2, FABP5, MSRA, HCAR3, EPHX1, NID2, CST7, TMEM14B, CSTA, ATP6AP1, PLD3, TNFAIP3, FCER1G, PLTP, THBD, THBS4, ID3, STC1, BEX1, KCNJ15,
NOTCH3, REEP5, MAN1C1, EIF1AY, COL1A2, EIF5A, IFITM3, GSTT1, H1-2, ACKR1, TGFB1, SFRP4, LAMP3, CDKN1C, IFI6, TIMP3, CHI3L1, NQO2, ADIPOQ, CAPG, H2BC5, DUSP1, GPX1, LY96, BSG,
SEL1L3, ALOX5AP, TPP1, ADA2, FMO2, TXNIP, HLA-DQA1, JUNB, CTSB, AIF1, TSPAN6, EPHA3, BBLN, CXCL9, CEBPA, PLBD1, PLAU, LAPTM5, SERPINF1, ITM2A, AQP1, THY1, CD9, COL14A1, LGALS3BP,
SH2D1A, MFAP2, PTGER3, CXCL10, PTN, GNLY, ALDH5A1, TSPAN7, SPARCL1, LDB2, GUSBP3, LGALS3, CXCL12, CD36, LAMP2, CCL4, CXCL8, LCK, TIMM22, GPM6A, SKP1, HBB, CPVL, LRRC17, EGR1,
HES1, PLVAP, FOSB, SERPING1, ABCA1, IL2RG, ISG15, FABP4, CFD, TENM1

Down-regulated or lower (55):
- RAB22A (RAB22A, member RAS oncogene family)
- KPNA2 (karyopherin subunit alpha 2)
- IARS2 (isoleucyl-tRNA synthetase 2, mitochondrial)
- ASCC3 (activating signal cointegrator 1 complex subunit 3)
- ADGRG6 (adhesion G protein-coupled receptor G6)
- TBL1XR1 (TBL1X/Y related 1)
- CCNA2 (cyclin A2)
- ATP1B1 (ATPase Na+/K+ transporting subunit beta 1)
- NNMT (nicotinamide N-methyltransferase)
- USP22 (ubiquitin specific peptidase 22)
- CANT1 (calcium activated nucleotidase 1)
- CDK7 (cyclin dependent kinase 7)
- MBNL1 (muscleblind like splicing regulator 1)
- HSPA8 (heat shock protein family A (Hsp70) member 8)
- PUM1 (pumilio RNA binding family member 1)
- AHNAK (AHNAK nucleoprotein)
- PHF20 (PHD finger protein 20)
- CDC42EP4 (CDC42 effector protein 4)
- SMC4 (structural maintenance of chromosomes 4)
- DKK1 (dickkopf Wnt signaling pathway inhibitor 1)
- CSTF1 (cleavage stimulation factor subunit 1)
- PLK1 (polo like kinase 1)
- BTG1 (BTG anti-proliferation factor 1)
- SPINK1 (serine peptidase inhibitor Kazal type 1)
- SLC38A2 (solute carrier family 38 member 2)
- ZNF395 (zinc finger protein 395)
- RAE1 (ribonucleic acid export 1)
- PPP3CA (protein phosphatase 3 catalytic subunit alpha)
- PFDN4 (prefoldin subunit 4)
- PTEN (phosphatase and tensin homolog)
- IVNS1ABP (influenza virus NS1A binding protein)
- AURKA (aurora kinase A)
- TCN1 (transcobalamin 1)
- MAT2A (methionine adenosyltransferase 2A)
- LBR (lamin B receptor)
- MACF1 (microtubule actin crosslinking factor 1)
- IRS2 (insulin receptor substrate 2)
- RNPS1 (RNA binding protein with serine rich domain 1)
- SEC24B (SEC24 homolog B, COPII component)
- PDE4B (phosphodiesterase 4B)
- TXLNA (taxilin alpha)
- ASPM (assembly factor for spindle microtubules)
- GRB7 (growth factor receptor bound protein 7)
- ECT2 (epithelial cell transforming 2)
- ARPP19 (cAMP regulated phosphoprotein 19)
- CDC42EP3 (CDC42 effector protein 3)
- PDS5A (PDS5 cohesin associated factor A)
- TRAPPC3 (trafficking protein particle complex subunit 3)
- CENPF (centromere protein F)
- KIF2A (kinesin family member 2A)
- XBP1 (X-box binding protein 1)
- PCNA (proliferating cell nuclear antigen)
- TOP2A (DNA topoisomerase II alpha)
- VPS28 (VPS28 subunit of ESCRT-I)
- KIF14 (kinesin family member 14)

Set: LJP006 HCC515 24H-AT-7519-10
